# BRD-K28349636

Organism: Homo sapiens
Source: Harmonizome dataset LINCS L1000 CMAP Chemical Perturbation Consensus Signatures
Set type: small molecule perturbation
Association: gene-small molecule associations by differential expression of gene following small molecule perturbation
Measurement: gene expression by L1000 assay

Increased expression (264):
EXT1, PRR15L, ZNF544, WNT16, UFM1, INSL3, STK10, ABO, CD48, PAX1, ATP8A2, ACVRL1, ALDH3B2, RIMS2, FGF4, MTSS2, ANGPT1, CDK6, UPB1, TES, RTN2, PLEKHO1, SLC2A4RG, CYP17A1, SUPV3L1,
LILRP2, RANBP17, KCNIP1, VENTX, RAB30, AGBL5, SCN8A, SAC3D1, COQ6, PTPRG, NCDN, CA5BP1, IFITM2, CST5, TBC1D29P, IFITM3, NHP2, ZP2, DSCC1, VIPR1, CYP11A1, TXNL4B, RPRM, TAF1C, EXOSC5,
GLOD4, SLC35A5, SLC17A4, ERI3, MTERF4, NUDT15, GDF3, DDX19A, GATB, GADD45B, FKBP1A, REEP5, EDA2R, EFNA2, ZBTB24, SPRY4, ANAPC2, SNCG, PXMP4, GDF11, GADD45A, SCN1B, PPEF1, APOBEC3A, DHODH,
ATG3, NEFH, DDX18, GNG3, FOXH1, EFCC1, CTAG2, FAM76A, MAP3K12, MRPS15, RPH3A, GRIN1, CALB2, RBMS3, DDX41, IL15, MGST2, TRPC3, UROS, SCN7A, NREP, C1QBP, RNASEH2A, TRIAP1, UBTF,
ARAP3, APAF1, ADSL, TBX5, DOCK6, NTAQ1, SPANXD, HTR1A, ELP6, SAMHD1, LRIT1, MEST, ZNF79, KHK, LENEP, CHRM3, RFC3, RBFOX1, LSP1, VASP, EMC6, SCN2A, SSB, COTL1, PVR,
RBM3, SHMT1, DNMT3L, CDHR5, NR1H2, NPY6RP, MTARC2, SRY, BCAT1, SNTG2, ADAMTS8, ETV4, LGALS2, PRM1, GSTA3, VPS53, PIP, SCNN1G, FDXR, LILRA1, ASB13, HSPB6, SH3TC2, ABCB11, H2BC14,
CDKN3, GDAP1, CCNK, ST8SIA5, SIGIRR, KANSL3, PARP11, TNNI3K, GRM7, RLBP1, ADISSP, HS3ST3B1, BDNF, PARVA, COMMD9, MRPL2, SCN10A, WWC1, FXN, TNFSF10, CLPB, TRPM2, KCNK12, PTCH2, GPR15,
PSMD5, TUBB4A, HESX1, SYMPK, FGF21, ATN1, XAF1, TAPT1, BCAS4, ATG7, LAMC3, CPNE6, GTF2F2, DPPA4, MED6, EXTL1, HTR3B, UTF1, CHRNA4, PDPR, RARA, EYA4, PGM5, FXYD7, HTR1B,
SLC6A1, H2BC5, ABCC8, GTF2A1, SUPT4H1, LINC01278, LSM12, ALDH1B1, TSSK2, OR10C1, FANCA, MIS18BP1, SOCS2, ZNF669, SLC13A4, GALNT8, FRMPD1, GPR18, UXS1, HLA-DRA, DRG2, SURF2, FAM86C1P, ATF6B, NELL1,
PDZD2, AKIP1, CATSPERZ, ADGRE1, PSG9, CCNA1, NXT1, OSM, HES2, PIAS2, DDX39A, UQCC1, GRM4, AUNIP, PPIP5K2, FGF22, HSD17B3, EPB41, MRPL48, ASPSCR1, CADM3, TRIM14, RGR, MT1HL1, BAX,
NEUROG2, TAF2, SNX17, GRTP1, ANGPT4, SNRPE, HEMK2, NOL12, H3-4, SHC3, TP53, RNF43, POLR2D, ATXN3L

Decreased expression (193):
PER2, USP20, ANXA11, LRP4, PLCXD1, PLTP, VAMP7, TMBIM1, PRDM10, SRPK1, EFNA1, NPHP4, PLCH1, TOX3, SIK2, CX3CL1, F13A1, WDR19, SPP1, IQCK, MSX1, AREG, CNOT1, LALBA, ZNF267,
ZDHHC18, LPGAT1, ZBTB43, AFF1, RFX3, SH3BP5, TCN1, ARID3A, CDC37L1, TM9SF2, IRS1, TUT7, BAZ1B, NOL4, GALNT1, ST18, TNKS2, MAP2K1, ATP2C1, CPD, HNRNPDL, SEC24B, PLOD2, IL4R, WNT2,
FOXJ1, CCL13, FMOD, MANF, THOC2, ANKRD17, KDSR, TAX1BP1, INSR, CCL17, RALGPS1, RASA4, RNF111, ZNF274, ITPKB, BCORL1, LMO7, MORF4L2, GALNT12, PDPK1, ERCC5, ALOX12, MAN2A1, TOP1, GFPT1,
SLAMF8, P4HA1, BAMBI, RMC1, MTMR1, IFT74, IGF2R, PSMD11, CTSK, DUSP22, EFNB3, CLCN3, HMGCR, IL1R1, HECTD4, BTAF1, ACO1, CACNA1H, SERPINB13, STAM, SLC38A10, EGLN1, SLC19A2, ATF7IP2, IKBKB,
DIP2C, ZDHHC11, PLCD1, KDM7A, HIC2, DCTN2, NMB, PGR, URGCP, BCL10, USP47, GREB1, ST14, RIPK2, POLR1C, ZFC3H1, ARSB, SLA, INTS6, MARK3, FSCN1, INPP1, MS4A5, F11R, GAREM1,
INS, ALOX15, MNT, TNFAIP6, STX12, ZBTB39, CYFIP1, MITF, QKI, PHLPP1, NCOA3, ACSL3, DRC9, NUDT4, OPN3, INTS3, PDE10A, MAN2A2, AGPAT4, ARHGAP17, E2F5, ZNF143, GNE, BID, MAN2B1,
TRIP12, COL14A1, HERC1, ASAH1, SEMA4A, SLC37A1, PNLIPRP1, UPK1A, JAG1, DGCR5, ST7, PDIA5, FCHSD2, RNF13, DSC2, PLXNA3, LRBA, CCL22, NPY1R, TPPP, FAXDC2, CAB39, FAM149A, COL11A2, PHF8,
PAPPA2, CENPE, MOK, PDXDC1, SLC35G2, LHFPL2, CUZD1, CUL7, TMEM164, ZFHX2, MAGED1, ISG20, FNBP1, ADNP2, GRAMD1C, MFAP1, DPP8, LTA4H
